SLX1A
Homo sapiens, CM4AI KOLF21J CRISPRi Gene Perturbation Atlas, Harmonizome

Up-regulated genes (232):
SMIM23, NR2C2AP, AZGP1, ACSM1, ASMTL, CHRNB3, SCGB3A1, OR6X1, MAP1LC3C, LST1, C19orf38, CNTRL, NEURL1B, TBC1D21, VIT, COLGALT2, BTBD16, RGS4, KCNJ8, ZPLD1, NRARP, C22orf31, ZBED6, FGD2, NABP1,
OR14A16, CMAS, CD160, HES5, C9, RASSF5, FOXL2NB, GNAT3, RNASE1, CSRP3, TUBGCP4, GAL3ST2, POF1B, HMGN2, RP1L1, POU2AF1, GLOD5, PMFBP1, IL11, PDE6C, RAP1B, CELF3, MAP1LC3A, THRSP, DLX3,
SEMA3E, TSGA13, DUSP29, CMTM2, LRG1, MOS, OR2T8, CCDC152, UGP2, SLC22A7, RDH16, PLA2G1B, COL27A1, TAS1R1, CYP2A13, GBP4, OR52A5, PEAK3, SCN3A, TPSB2, SDCCAG8, RGS21, ROBO4, MC4R, CANT1,
CACNG1, CRHBP, CIMIP2B, ENTPD8, SEC31A, PRODH2, RSPO1, RNASE6, HS3ST6, PIK3C2G, PSMC6, QTRT2, HHIPL2, OSR2, HTR1B, SLC6A18, FBXO40, RWDD2A, HLA-DQB2, IQCJ, R3HDML, KCNJ1, ZNF528, ADAM2, CSF3R,
MAPK1IP1L, PTGS1, POTEI, CHD5, HSD3B2, HHEX, C1QTNF8, C2orf66, TIGD3, OR56A4, CYB5R4, SOST, RAG1, CCR9, LTB, SLC22A11, MS4A1, OR13A1, AIRE, FASTKD5, MFHAS1, TMPRSS11F, C1orf54, HMX1, GALNT15,
ERVV-2, ZNF804B, MUC13, ANKRD34A, CLDN9, WDR3, OLIG1, CAPS, KCTD21, GPR62, MYH7B, OR6J1, IER3, PI16, NXPE2, CCNT1, REG1A, CD79A, EDN3, H2BC1, TOMM7, RSPH10B, DNAI7, KDM3A, NR5A1,
ALDH3B1, IFNL4, PTPN20, RTL9, RPEL1, PSMD4, IL27, CD300A, VWA3B, PDIA2, WFDC13, TMPPE, SUN3, GIMAP4, COXFA4L3, NOG, PLVAP, SLC5A7, EFCAB9, TFAP2A, MPG, PITX2, CLGN, OPRM1, ANKRD55,
FGF21, MAGIX, SCRT2, KITLG, ENTPD2, PABPC1L2A, SEPTIN10, SLC6A4, LDB3, S100A1, TRIM31, LY6K, SSX5, TRPC7, CELA3B, BANF2, CNOT1, FUT3, SYNGR4, ST6GALNAC1, PIWIL1, MED14, PSORS1C1, TEX19, PROP1,
MYO1C, CCNB3, CD244, FBXO28, ANXA13, SPRR2F, KLK11, WFDC2, IQCE, PGAM4, LIPK, CDCP2, SLC22A16, OR52K1, MUC20, GPR26, MRFAP1, SLC22A14, CCDC61, WDR44, PNOC, SPATA25, ARHGAP18, NGB, CIMIP1,
CFAP276, HESX1, DRD2, FAM240B, SUGT1, KLHL9, GIMAP8
